Organism: Rattus norvegicus
Source: Enrichr library TG GATES 2020
Set type: genes differentially expressed in rat or human cells and tissues after a compound
Resource: https://toxico.nibiohn.go.jp/english/

Genes (22):
Crat, Crot, Cyp1a2, Cyp26a1, Dio1, Elovl2, Galnt1, Gstp3, Hamp, Homer1, Igg-2a, Mal2, Miox, Mocos, Prlr, Rtn4, Scpep1, Tceal1, Tfrc, Tmem252, Tor3a, Wfdc2

Gene set: 7d CIM
